Erlotinib_A-427
Homo sapiens, Harmonizome dataset Tahoe Therapeutics Tahoe 100M Perturbation Atlas

Erlotinib perturbation in A-427 cell line (Tahoe Therapeutics)

Set type: drug perturbation
Association: gene-drug perturbation associations by differential expression of gene following drug perturbation
Measurement: gene expression by RNA-seq

Increased expression (100):
- AREG (amphiregulin)
- HSP90AB1 (heat shock protein 90 alpha family class B member 1)
- SERPINB2 (serpin family B member 2)
- HSP90AA1 (heat shock protein 90 alpha family class A member 1)
- EHBP1 (EH domain binding protein 1)
- ANXA1 (annexin A1)
- DPYD (dihydropyrimidine dehydrogenase)
- SRGAP1 (SLIT-ROBO Rho GTPase activating protein 1)
- HSPD1 (heat shock protein family D (Hsp60) member 1)
- CENPF (centromere protein F)
- NPM1 (nucleophosmin 1)
- RASAL2 (RAS protein activator like 2)
- UAP1 (UDP-N-acetylglucosamine pyrophosphorylase 1)
- CLDN1 (claudin 1)
- KIF5B (kinesin family member 5B)
- STARD4 (StAR related lipid transfer domain containing 4)
- CDC42BPA (CDC42 binding protein kinase alpha)
- CSNK1A1 (casein kinase 1 alpha 1)
- GPBP1 (GC-rich promoter binding protein 1)
- TOP2A (DNA topoisomerase II alpha)
- CCT5 (chaperonin containing TCP1 subunit 5)
- LDHB (lactate dehydrogenase B)
- BIRC3 (baculoviral IAP repeat containing 3)
- GARS1 (glycyl-tRNA synthetase 1)
- RPS2 (ribosomal protein S2)
- SLC2A3 (solute carrier family 2 member 3)
- HMGA2 (high mobility group AT-hook 2)
- POTEF (POTE ankyrin domain family member F)
- HNRNPU (heterogeneous nuclear ribonucleoprotein U)
- RPS12 (ribosomal protein S12)
- CARD16 (caspase recruitment domain family member 16)
- AKAP12 (A-kinase anchoring protein 12)
- RPS3 (ribosomal protein S3)
- TXNRD1 (thioredoxin reductase 1)
- MMP12 (matrix metallopeptidase 12)
- EXOC4 (exocyst complex component 4)
- NAV3 (neuron navigator 3)
- MTHFD2 (methylenetetrahydrofolate dehydrogenase (NADP+ dependent) 2, methenyltetrahydrofolate cyclohydrolase)
- CAMK2D (calcium/calmodulin dependent protein kinase II delta)
- SEMA3A (semaphorin 3A)
- WDR43 (WD repeat domain 43)
- PLK2 (polo like kinase 2)
- ZCCHC7 (zinc finger CCHC-type containing 7)
- EPRS1 (glutamyl-prolyl-tRNA synthetase 1)
- CBX3 (chromobox 3)
- CALM2 (calmodulin 2)
- BIRC6 (baculoviral IAP repeat containing 6)
- U2SURP (U2 snRNP associated SURP domain containing)
- TMBIM6 (transmembrane BAX inhibitor motif containing 6)
- DCBLD2 (discoidin, CUB and LCCL domain containing 2)
- DST (dystonin)
- BZW1 (basic leucine zipper and W2 domains 1)
- SERINC1 (serine incorporator 1)
- TCEA1 (transcription elongation factor A1)
- DENND1A (DENN domain containing 1A)
- SLC7A11 (solute carrier family 7 member 11)
- ERC1 (ELKS/RAB6-interacting/CAST family member 1)
- EDN1 (endothelin 1)
- ASPH (aspartate beta-hydroxylase)
- BNIP3L (BCL2 interacting protein 3 like)
- RSL1D1 (ribosomal L1 domain containing 1)
- MAP1B (microtubule associated protein 1B)
- HERC4 (HECT and RLD domain containing E3 ubiquitin protein ligase 4)
- NSD1 (nuclear receptor binding SET domain protein 1)
- LOC102724023 (glutamine amidotransferase class 1 domain containing 3B)
- MARCHF4 (membrane associated ring-CH-type finger 4)
- EIF3A (eukaryotic translation initiation factor 3 subunit A)
- HDGF (heparin binding growth factor)
- CKAP5 (cytoskeleton associated protein 5)
- KCNQ5 (potassium voltage-gated channel subfamily Q member 5)
- SLC38A1 (solute carrier family 38 member 1)
- SPDYA (speedy/RINGO cell cycle regulator family member A)
- ANKIB1 (ankyrin repeat and IBR domain containing 1)
- CUX1 (cut like homeobox 1)
- DNAJC5 (DnaJ heat shock protein family (Hsp40) member C5)
- HMGN1 (high mobility group nucleosome binding domain 1)
- LIMA1 (LIM domain and actin binding 1)
- PACS1 (phosphofurin acidic cluster sorting protein 1)
- LUC7L3 (LUC7 like 3 pre-mRNA splicing factor)
- ITGBL1 (integrin subunit beta like 1)
- RACK1 (receptor for activated C kinase 1)
- THOC2 (THO complex subunit 2)
- RHBDD1 (rhomboid domain containing 1)
- PAIP1 (poly(A) binding protein interacting protein 1)
- ABCF1 (ATP binding cassette subfamily F member 1)
- ANK2 (ankyrin 2)
- PTPN4 (protein tyrosine phosphatase non-receptor type 4)
- SYNE2 (spectrin repeat containing nuclear envelope protein 2)
- MMP16 (matrix metallopeptidase 16)
- RLF (RLF zinc finger)
- ZEB1 (zinc finger E-box binding homeobox 1)
- PRDX1 (peroxiredoxin 1)
- TRIO (trio Rho guanine nucleotide exchange factor)
- VIM (vimentin)
- TPM3 (tropomyosin 3)
- RAB3GAP1 (RAB3 GTPase activating protein catalytic subunit 1)
- SRBD1 (S1 RNA binding domain 1)
- HNRNPDL (heterogeneous nuclear ribonucleoprotein D like)
- SUPT16H (SPT16 homolog, facilitates chromatin remodeling subunit)
- MARS1 (methionyl-tRNA synthetase 1)

Decreased expression (100):
NLGN1, GAPDH, SCD, PDE4D, TMSB10, ROBO2, PABPC1, MYL12B, FTL, CXADR, ITGB1, ALDH1A1, DKK1, ACTG1, PTMA, MGAT4C, RPL35A, TMEM123, CELF2, USP34, AHNAK, POLR2A, TNPO1, KDM3A, MARCHF6,
CCND1, HSP90B1, AXIN2, RPL23, RPS24, WWOX, RPL34, CALR, IMMP2L, FUS, CRISPLD1, RPS29, RPLP1, TPT1, NFE2L2, GNB1, KPNB1, NCAPD2, IPO7, WNK1, CLTC, ATAD2, JMJD1C, YAP1, PDGFC,
PPP6R3, PGK1, TENT4A, EPHA6, KCMF1, IL6ST, CPOX, DLGAP1, ZNF217, TFDP2, RTN4, OXR1, EIF4A2, MED13L, RPL19, CNRIP1, VCL, RPS15, CEP192, RTN3, IGF2BP3, SQSTM1, OGA, KLHL24, PUM2,
LARP1, SETD5, SMURF1, HUWE1, WDR45B, TUBB6, XPO1, EDARADD, TJP1, HNRNPH1, NSD2, ZDHHC2, RRM2, RBM39, CCT8, RPS19, KHDRBS1, ATP11A, GNAS, CLPTM1L, ELF2, LSM14A, NCOR1, HMGA1, COPB2
